Gene set: nordihydroguaiaretic acid-6182
Species: Homo sapiens
Database: Harmonizome dataset CMAP Signatures of Differentially Expressed Genes for Small Molecules
Set type: small molecule perturbation
Association: gene-small molecule associations by differential expression of gene following small molecule perturbation
Measurement: gene expression by microarray

Increased expression (100):
ACSM1, ADGRL1, AGAP2, AKAP13, APOBEC3G, APOC4, AQP7, ARG1, ASIC3, BICD1, CA5B, CABP2, CCDC134, CCL27, CDC25C, CEND1, CHRNA4, DCAF17, DDR1-DT, DHX34, DIAPH2, DNAJC1, DRC4, EED, FBXW10B,
FGFR1, FOLR3, FRMPD1, FUT6, G0S2, GABBR2, GAREM1, GNAO1, GPX2, GRM4, GRTP1, GSK3A, GTF2A1, H2AC15, HCAR3, HOXA10, ICAM5, IL33R, INHBA, KCNJ9, KIF1C, KLHL25, LMF1, LMTK2, MBNL2,
MED25, MET, MRC2, MRNIP, MSH3, MST1L, NAV2, NEURL1, NFKB2, NMT2, NOD2, NRSN2, OPRL1, PACS1, PALS1, PARVA, PCDHGA3, PDE6C, PEX11A, PFKFB2, PLD3, PLXNC1, PTCRA, PTGIS, PTPRN2,
PXDC1, RAB3D, RBBP4, RPL7, RRBP1, SAMD4B, SH3BGR, SLC4A4, SLCO1C1, SOCS7, SORBS3, SPTBN1, STAP1, STX2, TCL6, TFAP2A, TPSAB1, TRAPPC9, TRGV5, TRIM23, TRIM3, UNC5C, VPS13B, ZNF132, ZNF155

Decreased expression (100):
TBKBP1 TUBB2A C1orf105 NUDT18 PTCD1 KCNMB1 CHST8 LTB REPS2 BTBD18 SLC1A3 HOXC8 SLC9A1 CATSPERZ RAB3IL1 TBC1D17 ZDHHC14 RANBP17 SLC17A2 CCDC71 H4C1 RAB3A PRKCE LGALS4 ENTPD7
H3C8 H1-6 BCAS3 KIAA0753 CPTP IGLL3P COLQ GTF3C5 TPBG DDN PRRG2 N4BP2L2-IT2 DENND5B THEM6 NPFFR1 USP18 COPG2IT1 KCNS1 PLAG1 GRPR MVD EXOSC1 DEAF1 FAM86B1 AICDA
CHRNA5 INO80D TSC22D4 ANKRD13C-DT PPM1H TTC4 GABRB2 MOB3B CCDC121 PGP GJA9 IGFBP4 HDAC11 MTMR12 CD1C NT5M CHML TTLL1 CHAC1 SCUBE3 PHF14 CTSV PLCB3 HSPA1L LAMB3
ARSB GPR22 PNOC CD3D PFN2 WDR25 DEPDC5 ZBED1 THBS4 ZNF862 SOX21 CRABP2 FRMD1 CCL20 GPRIN2 LRFN4 LRRC15 RAB8B ZNF492 POLL TCN1 PRY PDE12 UBTD1 CLCN6
